dimethadione-3029
Homo sapiens, Harmonizome dataset CMAP Signatures of Differentially Expressed Genes for Small Molecules

Set type: small molecule perturbation
Association: gene-small molecule associations by differential expression of gene following small molecule perturbation
Measurement: gene expression by microarray

Increased expression (100):
PATJ, ITGA2B, ATP10A, FKBP6, ELAC2, TJP1, NPR1, ADAM12, PTGIR, STX11, IDS, TACSTD2, ABCB1, MECOM, ARHGEF16, MAPK7, CD22, MCHR1, FHL1, FOSL2, KLHL35, COL10A1, CRYBG2, PRDM9, MNMIP1,
LRP1, RHBG, SRPX2, TF, ZFHX3, F5, EFEMP2, PPIC, FAM153A, TMOD1, RIMS2, TNP1, DDO, AP4S1, BGN, CLDN3, GRIN2B, CYP4A11, DUSP1, IGKV3-20, MSX2, RBBP4, USP2, KCNJ3, SGCD,
JPH3, APOBEC3G, VIP, NFATC1, IL11, SLC68A1, RBFOX1, PLPP3, CEP170B, GCGR, LMOD1, NES, TMEM140, CXXC4, C19orf73, MPP3, CLSTN2, PLEK2, KCNK12, TNFSF14, AMACR, LLGL1, FXYD2, A4GALT, OBSCN,
SULT1C2, ZNF276, SVIL, DST, OLFM1, ATP9A, NFKBIB, DDX28, AREG, NR2F2, AKR1C1, TECTA, CLCA2, SARM1, CEMP1, GNAT1, MCF2, FETUB, CCR5, TAP2, NMUR1, DNAJC4, DRD1, IGHD, SLC16A3

Decreased expression (97):
ACO1 ACP3 ADGB ADTRP AIM2 ANKRD13C-DT ARMCX4 BANK1 BCAR3 BPHL BTBD8 C14orf93 C8A CCNT1 CDHR2 CHM CHMP6 CHPF CHRNA5 CROT CTAGE9 DUSP2 ELAVL3 EXD3 FBXO46
FCGRT FHL3 GBP2 GDAP1 GEMIN8 GID4 GJA1 GLCE H1-5 HOXB9 HROB HSPB6 IGFBP2 KANSL1L KCNK5 KIF13B KPTN LYPLA2P1 MAP3K8 MAPKBP1 MBIP MLPH MON1B MTMR6 MUL1
MYBL1 NABP1 NABP2 NINJ2 NTSR1 OR2F1 OXCT2 PGPEP1 PIR PLA2G15 PMFBP1 POM121 PRICKLE3 PRSS21 QSER1 RAB3D RARS1 RASAL2 RGS13 RNPEPL1 RPL23AP53 SERPINE2 SGMS1 SIX3 SKA1
SLC17A2 SLC35F6 SLC38A6 SPAG4 SPATA2L STAG3 STAG3L4 STRN TLR1 TMEM242 TNS2 TRAPPC13 TRPS1 TUFT1 VANGL1 WASF3 ZDHHC24 ZNF225 ZNF552 ZNF668 ZNF747 ZXDB
